Organism: Homo sapiens
Source: Enrichr library LINCS L1000 Chem Pert
Set type: genes differentially expressed after treatment with a drug or compound
Resource: https://clue.io/

Up-regulated or higher (47):
ABL1, ALDH3B2, AQP3, AVPI1, BASP1, CDKN1A, CRELD2, CSNK1E, DDIT4, DHCR24, DUSP1, DUSP4, ENAH, EPAS1, FADS1, GDF15, GSTA1, IFI30, KLF4, KRT17, LGALS3, MAGEA6, MARCHF8, MLPH, MTSS1,
NFATC3, NFIL3, NFKBIA, NUPR1, PERP, ROBO1, RXRA, SCGB1D2, SCGB2A1, SEL1L3, SERTAD2, SGK1, SIK1, SLC1A4, SLC7A5, TBL1X, TMC5, TNS1, TSC22D3, TXNIP, XYLT1, ZNF331

Down-regulated or lower (53):
- RGS4 (regulator of G protein signaling 4)
- FOSL1 (FOS like 1, AP-1 transcription factor subunit)
- ADRB2 (adrenoceptor beta 2)
- COL11A1 (collagen type XI alpha 1 chain)
- PLAU (plasminogen activator, urokinase)
- BIRC2 (baculoviral IAP repeat containing 2)
- UCHL1 (ubiquitin C-terminal hydrolase L1)
- PTX3 (pentraxin 3)
- IL7R (interleukin 7 receptor)
- ZIC1 (Zic family zinc finger 1)
- JUN (Jun proto-oncogene, AP-1 transcription factor subunit)
- IKZF1 (IKAROS family zinc finger 1)
- PMM2 (phosphomannomutase 2)
- COL5A2 (collagen type V alpha 2 chain)
- COL10A1 (collagen type X alpha 1 chain)
- H2BC12 (H2B clustered histone 12)
- BPHL (biphenyl hydrolase like)
- FBN2 (fibrillin 2)
- TAF1D (TATA-box binding protein associated factor, RNA polymerase I subunit D)
- ANOS1 (anosmin 1)
- TM4SF1 (transmembrane 4 L six family member 1)
- NRN1 (neuritin 1)
- ADM (adrenomedullin)
- MICAL2 (microtubule associated monooxygenase, calponin and LIM domain containing 2)
- FOLR1 (folate receptor alpha)
- CBR3 (carbonyl reductase 3)
- EMP1 (epithelial membrane protein 1)
- IL6ST (interleukin 6 cytokine family signal transducer)
- GPM6B (glycoprotein M6B)
- MYC (MYC proto-oncogene, bHLH transcription factor)
- SCRG1 (stimulator of chondrogenesis 1)
- BMP4 (bone morphogenetic protein 4)
- CA2 (carbonic anhydrase 2)
- DDX3Y (DEAD-box helicase 3 Y-linked)
- SCML1 (Scm polycomb group protein like 1)
- NRG1 (neuregulin 1)
- ELK3 (ETS transcription factor ELK3)
- DUSP6 (dual specificity phosphatase 6)
- THBS1 (thrombospondin 1)
- H2BC12L (H2B clustered histone 12 like)
- CDK5R1 (cyclin dependent kinase 5 regulatory subunit 1)
- RNASE4 (ribonuclease A family member 4)
- KDM5D (lysine demethylase 5D)
- GADD45B (growth arrest and DNA damage inducible beta)
- FGF1 (fibroblast growth factor 1)
- MYBL1 (MYB proto-oncogene like 1)
- ARHGDIB (Rho GDP dissociation inhibitor beta)
- MMP14 (matrix metallopeptidase 14)
- VSNL1 (visinin like 1)
- MATN2 (matrilin 2)
- GPX7 (glutathione peroxidase 7)
- F2RL1 (F2R like trypsin receptor 1)
- FABP7 (fatty acid binding protein 7)

Gene list: LJP005 MDAMB231 3H-dasatinib-1.11
